Organism: Homo sapiens
Source: Enrichr library LINCS L1000 Chem Pert
Set type: genes differentially expressed after treatment with a drug or compound
Resource: https://clue.io/

Up-regulated or higher (110):
AAGAB, ABR, ACOX1, ADAM20, ADCY9, ADD3, AGPAT2, AGXT, AKT1, ALG8, APAF1, APOC4, APOD, ASGR2, ATF5, ATP6V0A1, ATP6V0C, BAX, BNIP3, BRCA2, BTF3P11, CACYBP, CAP2, CAPN9, CASKIN2,
CCDC144A, CCT8L2, CCZ1, CD7, CDC14B, CDKN1B, CEP85, CHRNG, CLEC11A, CNOT3, CNOT4, CNOT8, COL2A1, COPS7B, COPS8, COX7A2, CYLD, CYP2A7P1, DHRS2, DICER1, DKFZP434A062, DPT, DUSP14, DYRK2, ELK1,
ERG28, FAM234B, FNDC4, FUBP1, GABBR1, GABBR2, GALR1, GINS3, GNAT1, H4C6, HYOU1, IFI44L, IL13RA1, IL1R1, ITFG2, ITGA7, JAK2, KAT2B, KAT8, KBTBD11, KDM4A, KDM6A, KLHL26, LIN7A, LMO4,
MARS1, MCTP1, NAV2, NOS3, NPRL3, NQO2, NRSN2, NRTN, NUCB1, P2RY14, P2RY2, PEA15, PLS1, PODNL1, PPP1CA, PRKCI, PRMT8, PROS1, PRPF18, PRR16, PRRC2A, PSMB10, RASGRF1, RFC5, RNMT,
RSU1, SKIC2, SKP1, SLC27A3, SMG7-AS1, TGFBR2, THAP1, XIST, ZNF821, ZNF83

Down-regulated or lower (93):
AHNAK CDKN2A CALML4 SZRD1 ZSCAN12 USP14 ATOX1 JPT2 ASB4 HNRNPH2 DKK3 LOC440434 FBLN2 ASIC2 RAB11B DIPK2B ZRSR2 DDT PPIL2 ESRRA GFRA2 ARHGEF15 BAZ1B CYB561 MYO1F
TM9SF3 ZZEF1 ADAM28 CR2 HMG20B FOS TLE6 CAPZA2 IQSEC3 C11orf71 CREB3L1 EPS8L1 BGN ZNF839 SMNDC1 ATP2B1 FOXG1 FBXO9 ASXL2 GAS2 ZYX APEH ZNF84 URI1 SBSPON
CA5BP1 HSPG2 POLR1HASP SPATA6 ZP2 GNAS ZNHIT1 BTG3 ESR1 ZSCAN16 SH3BP5 DRAM1 FOXO1 ZNRF4 KCNJ12 TCEA2 HEMK1 APOO DTNA HAVCR1 CLINT1 ZNF451 DNASE1L1 COG7 CAMTA1
IL15 BBS4 CCL17 ARHGAP28 PKP3 CADM4 BNC2 ITCH ZNF93 SMARCD2 CHKA ATP6V0A2 CRB1 LONP2 EED HAX1 SQOR CCR9

Gene list: CPC006 LOVO 6H-BRD-K53903639-80.0
